# CPD002 PC3 24H-prenylamine lactate-10.0

Organism: Homo sapiens
Source: Enrichr library LINCS L1000 Chem Pert
Set type: genes differentially expressed after treatment with a drug or compound
Resource: https://clue.io/

Up-regulated or higher (52):
ADA ALG12 APOBEC3B ARID4B ATP6V1D BAIAP3 BIRC5 CCL2 CDC14A CHAC1 CHRNA5 CPSF4 DDX4 DPF2 EFCAB11 EPAS1 HUS1 IGF1R IL13RA1 IL16 IL27RA INTS9 ISYNA1 ITGB2 JCHAIN
KAZN LOC100499177 LOX LSM14A MAP3K11 MAPKBP1 MARS1 MLEC MSX1 NCR1 NPEPL1 NPHP4 NPRL3 NR4A1 PARD3 POLR2I PRG4 PRKX PSMA7 PTPRO REEP4 SOS2 SPAG1 TJAP1 UBR7
WASHC3 YME1L1

Down-regulated or lower (34):
ABCF3, ADCK2, ADCY2, ALDH3B1, ALOX5AP, AP1M2, API5, CALM1, CAPRIN1, CD164, CD81, CENPS, CHD7, CREBBP, DDX19A, DEPDC5, DHX29, DLEC1, DTNB, ESR1, FBXW4, FPR2, GM2A, HADHA, HEG1,
IGFBP1, NTRK2, OPLAH, PIK3R4, POLE2, RASGRF1, UBE2J1, ZNF79, ZNHIT2
